GSE115395 2 V 1 ENZALUTAMIDE HUMAN
Homo sapiens, Enrichr library RummaGEO DrugPerturbations 2025

Study: GSE115395
Set type: genes differentially expressed after treatment with a drug or compound
Resource: https://rummageo.com/

Up-regulated or higher (656):
RPL13A, PTS, KRT10, RPL14, UBE2E2, TWIST1, RPL38, S100A11, PPP1R11, SMAD9, SPATA18, MKRN1, EEF1AKMT3, FLVCR2, STK17B, AEN, CCDC28A, DYRK4, RMP24, SHMT2, EXT2, RNF187, CACNG4, RHBDD2, DCTN1,
INPP4B, FBXO6, KLKB1, RPS18, KLHDC2, ZNF655, EIF3C, ZNF581, GIMAP2, CNBP, TOX4, CD99, LIX1L, HAGH, ENDOD1, STBD1, GAB2, PMAIP1, KIAA1191, C9orf72, PLK3, BTG2, RPL37, KRT75, PPP3CC,
ZNF592, FBXO22, PPM1L, RNF113A, RPL19, CREBRF, ARMCX5, CLDN12, TRAF3IP2, ELL2, RPS4Y1, SNAPC2, TPM4, LARP6, SLC38A1, SEC14L2, MGMT, HDAC11, AARS1, GOLT1A, IER5, GNMT, KCNRG, PACS1, ACVR1B,
MTHFD2, MORN3, B2M, NANS, STYXL2, ZBTB10, ADPRM, UVRAG, TMPRSS2, PDP2, TBKBP1, RPS17, LZTS3, PRAC1, FXYD3, MBOAT2, RAB3B, ALDH6A1, DAND5, RPS16, UAP1, HLA-E, PBX2, CREBZF, COX4I1,
CNN2, DGKD, ARF1, MAP4, CRY2, SAT2, CNNM4, ZNF532, HERPUD1, CCSAP, VMA22, CRYL1, IL6R, CCNG1, FAM174B, ATXN2L, EFNA5, ATF4, KLF4, ALPK1, GIT1, UHRF2, CAPN5, RSL24D1, RBM24,
BLTP3A, SLC25A37, BTG1, KLK2, RAB4A, WEE1, RACK1, CLDN7, SIPA1L2, MT2A, HECA, ACBD3, OTULINL, PRXL2C, PMM1, SGTB, GPX8, C6orf136, FLII, OSGIN2, ASCC2, ELOVL7, OCRL, BEX4, SLC2A12,
WBP2, RETSAT, PXDC1, STK39, BTN3A1, ISCU, F5, MX1, EFNA1, KLF7, CPEB3, FYCO1, TAF5, CCDC107, TRMT112, RPL30, HMGB2, CLIC4, PHF21A, KLF11, ABHD12, TMED4, DDX60, RNF181, PCCA,
TMCC3, TBPL1, EEIG1, COLEC11, EIF4EBP3, WNT4, CPNE1, RPL35A, HEBP2, PPM1M, SPINT1, RUFY1, TMEM258, TGFBR3, CDK6, TSKU, HAPSTR1, HOXB9, ATRAID, BLVRA, NINJ1, B4GALT3, TPPP, HDGFL3, ZBTB16,
PDE2A, AUH, GADD45A, KLF13, SIPA1, UBE2E3, NEK2, SH3KBP1, EIF4A2, PHF7, STC2, PHF1, PACSIN2, CDKN1B, ATF3, ATXN7L3, IL12A, ANP32B, UQCC2, NCK1, ZFAND1, BAX, ATF7, COL16A1, RSRC2,
FAM43A, RPL15, OSER1, HAUS4, RPL3, ZXDC, GUCY1B1, ENC1, COG1, SP3, SLC25A38, KLHL28, ITGA5, ZNF217, IRS4, ANKHD1, EPHA6, TMEM8B, BAZ2A, ST6GALNAC1, TBX3, JAZF1, MED8, GATAD1, MICALL1,
SEL1L3, CIART, NAMPT, ANKRD29, PRKCA, ARL4C, KCNMA1, RPS20, ATP6V1F, GRID2IP, ZFAND2B, BCL7A, RPS10, FAM219B, SRSF4, COLGALT2, TMEM42, CBX4, RPS25, LATS2, YARS1, LRRC28, RPL27A, NFE2L1, BOD1,
TMEM120A, RPS13, CA1, ZBTB22, PLEKHG1, IGBP1, STON1-GTF2A1L, SEC61B, LPO, CTSL, SLC1A5, DUSP4, SCRN1, RRAS2, BTG3, MYL12A, INPP5K, ATP2C2, NKX3-1, YBX3, EEF1G, CMC2, LRATD2, TBC1D1, MEAF6,
HMGN4, SEC24D, EPHA2, GLYAT, PFDN5, ISCA2, BRD4, MYDGF, PGPEP1, LETMD1, TTC39B, TNIK, CLK4, SDSL, GBP1, TKT, ULBP2, ITM2C, ACADVL, TRIP10, NUPR1, HPGD, POLDIP3, SYNE3, ZFYVE1,
OSBPL6, ACBD7, TAF6, RPS27, NR1D1, NFKBIA, H1-0, ERC2, RPL7A, CRTAP, SLC25A36, RPL41, ZNF25, METTL16, BRPF3, GTPBP2, STARD10, SLC25A5, CSNK1A1, BTN2A1, WHR1, GNB4, PATJ, SDHD, TRIB3,
GARRE1, MSN, NR1D2, RNF214, LOC102724428, ACYP1, RAB3IL1, ITFG2, CHST3, PIP4P2, ID3, RPL36A, DHPS, EVA1C, MYL12B, ASS1, HMGXB3, PPP1R3B, WSB2, CDPF1, NDEL1, SLC7A8, RNF169, CYSTM1, ABHD17C,
MYO1D, ITPR3, TGIF1, BACC1, RYBP, NRBP1, IRS2, FBXW4, RAB33B, NOB1, TBC1D22B, DEGS1, ELOVL5, ALDH2, DEPP1, ZFP36L1, POLL, KLHL36, FYRD1, MSL1, THAP3, RPL12, RAB27A, BCL2L1, PRKAB2,
ZNF677, DOCK3, RPL31, H2BC5, BAK1, SMIM26, MAP3K21, TLCD2, ARSG, HYOU1, TNFRSF10B, VAT1, NATD1, RPL34, RPL37A, ING1, CIPC, DHCR24, GSN, MEF2D, UBE2R2, POLR1H, RRAGD, HEXA, MMS19,
RFFL, H1-2, EIF1B, RPSA, SLAIN2, RHOU, KCNG3, C6orf132, CRTC2, MKNK2, FANCE, PTPRK, IFFO2, SIRT2, SURF2, DDB2, SLC3A2, FXR2, HEXB, ERN1, B4GALT1, MTHFD1L, PTK2B, ABHD4, RPS3,
RBCK1, YOD1, NAPSA, ZNF385B, AMFR, ARHGAP6, GNL1, RPS8, ASNS, TVP23C-CDRT4, FOXP1, ADRA2A, YPEL2, UBXN1, FAF1, PPM1E, GTF2IRD1, TERF2IP, EDA, CSAG3, EEF1AKMT2, SLC41A3, MRPL9, ACTA2, PHGDH,
STN1, SLC4A11, CAMLG, ESYT1, ACTG1, PTPN9, LSM14A, HLA-B, RPS11, ZNF700, GYG1, TTC28, CDKN2AIP, GPC4, TPD52L1, PANK4, APIP, SLC25A25, YPEL5, SCYL1, FAM221A, PACSIN1, BTN2A2, PSMD8, CREB3L2,
PABPC4, MFHAS1, GCNT1, SLC19A2, LRRFIP2, PDIA5, GSTO1, RPLP0, RNF41, LRIG1, SMOX, STARD3NL, EGFL7, RPL11, NACA, GRID1, TOMM7, EML2, ANKRD40, OPTN, RAD23A, PRKAR2B, MOCOS, HERC5, PLPP5,
PFDN2, VEGFA, HAX1, SLC25A33, MXD1, TPT1, RAB11FIP5, FTL, GPR158, KLF9, NOD1, ACSL4, ARL8A, AP2B1, MOGAT1, RPL27, FKBP14, DIAPH2, OAT, AKAP8L, TACC2, FKBP5, TRPM8, RPS12, ABCG1,
FGG, CLDND1, GPNMB, PCBP2, STXBP1, SWI5, SC5D, LYSMD1, FERMT2, BCAR3, POLR1D, TMEM265, RORC, TOB1, RPL32, KDELR1, EIF1, PPARG, ESRP1, SLC16A9, RNF19B, WDR1, DCAF5, PYGB, IRF6,
HNRNPC, TMEM167B, ARHGAP44, ACD, RPS14, CD55, SIAH2, SRD5A1, RASSF3, PCK2, HBEGF, ARHGEF2, SIAH1, LDAF1, SPECC1, SARS1, IQGAP2, CHRNA2, CUL7, WASF2, PDE9A, OTULIN, SERINC2, CYP1A1, CTDNEP1,
GTPBP1, RPS29, ALDH1A3, NPC2, PTPRM, SNTA1, CIZ1, ANKH, TMEM125, GOLGA2, QSOX1, ZNF615, CCDC50, CTIF, PCIF1, R3HDM2, MID2, MARK4, NSMCE2, GKAP1, UBALD2, MAPK6, MEGF9, SOCS2, NIBAN1,
RPS15A, BCL6, APMAP, CSNK2A2, PCDH1, IRF2BP2, DR1, B3GALT4, ZNF496, ZNF442, LPAR3, ELF4, TRIM13, NDUFAF2, FSIP1, ERRFI1, ELOA, SLC45A3, SEPTIN5, CBFB, COMMD1, DNAJB9, PPIB, NRIP2, TUFT1,
WDR45, RPL26, SLC43A1, ATP5MJ, PFDN4, FZD7

Down-regulated or lower (699):
ABCA1 ABCA12 ACKR3 ACP3 ACTRT3 ADAMTS1 ADAT1 ADCK1 ADGRG6 AGL AHSA1 AIDA AK9 ALDH1B1 ALG1 ALG8 AMOTL1 ANAPC1 ANAPC7 ANK3 ANKFY1 ANKRD44 ANTXR1 AP1S3 AP5S1
ARHGAP10 ARHGAP28 ARHGEF10 ARHGEF17 ARMC7 ARMC9 ARMCX5-GPRASP2 ARRB1 ARRDC4 ASB13 ASF1B ATAD5 ATL3 ATOSA ATP11A ATP1B1 AUTS2 B3GALT6 B3GALT9 BARD1 BCDIN3D BCHE BCLAF1 BEND3 BRCA1
BRI3BP BRMS1L BUB1B BYSL C1orf116 C1RL C2CD2 C3orf62 CALD1 CAMK2N1 CASP2 CCAR2 CCDC125 CCDC137 CCDC138 CCDC185 CCDC77 CCDC86 CCND1 CCNE1 CCNE2 CCNF CCNYL1 CCT3 CDC6
CDC7 CDH26 CDK2 CDK4 CENPI CENPK CENPO CEP41 CEP72 CEP78 CERK CFAP157 CFAP263 CFAP298 CHD6 CHML CHPF2 CHST10 CITED2 CLDN5 CLPB CLSPN CNOT11 COA7 COBL
COG8 COL5A2 COLEC12 COQ7 CPSF6 CPT1A CPT2 CREB3L4 CRISPLD2 CSMD1 CSPG5 CSTF2 CSTF3 CTPS1 CTTN CYB561A3 CYREN DAG1 DAPK1 DCAF13 DCAF6 DCBLD2 DCLRE1B DCTPP1 DCUN1D5
DDC DDX18 DDX19A DDX5 DGAT2 DGCR8 DHFR DHFR2 DHX29 DHX36 DHX37 DHX57 DHX9 DIDO1 DIMT1 DIPK2B DKC1 DLAT DNAJA1 DNAJC11 DNAJC5 DNMT1 DOLK DPH2 DPP8
DRC9 DSE DSEL DSN1 DTL DTNA DTX4 DYNLL1 E2F1 E2F8 EARS2 EED EEF2K EEF2KMT EEFSEC EFHC2 EHD4 EIF3B EIF4G1 ELAC1 ELAC2 ENO1 ENTR1 EPHA7 EPOP
ERVMER34-1 ETFBKMT ETNK1 ETV1 EWSR1 EXO1 FAM111B FAM13A FAM13B FAM171A1 FAM186A FAM222B FAM53C FANCI FANCL FANCM FARSA FASTKD1 FASTKD5 FBXO9 FDX1 FEN1 FERRY3 FIGNL1 FITM2
FJX1 FOXA1 FOXRED1 FOXRED2 FTSJ3 FUBP1 FUT8 FZD9 GABRB3 GASK1A GASK1B GATD3 GDPGP1 GINS3 GIT2 GMNC GMNN GNL3L GNPNAT1 GOLGA1 GON7 GPATCH4 GPER1 GPR161 GPRIN1
GRB10 GRIN2B GTF2H2C GTF2I GTF3C1 HEATR3 HELLS HGSNAT HIP1 HM13 HMBS HNRNPAB HNRNPM HNRNPU HOXA5 HOXC12 HPS6 HS6ST1 HSPA12A HSPE1 HSPH1 HTR5A IBA57 IDE IFNAR1
IFT81 IL1RN INKA2 INO80 INTS5 INTS9 IP6K1 IQCE ISLR IVD IYD KANSL1 KBTBD3 KCNJ3 KCNK5 KDM1A KDM4A KDM6A KIAA0930 KIAA1217 KIF18B KIF20B KLHL1 KNOP1 KRI1
KRTAP11-1 KXD1 L3MBTL2 LAD1 LANCL2 LCA5L LCMT2 LDHA LDLRAP1 LETM1 LIM2 LMNB1 LPCAT1 LRCH3 LRFN2 LRRC20 LRRC31 LRRN1 LSAMP LSG1 LTN1 LYN LYRM2 MACIR MAGED1
MAGOHB MANEA MAP2K6 MAPK1IP1L MAPRE2 MARCKS MARCKSL1 MARVELD2 MAST4 MAX MBTD1 MCAT MCM10 MCM3 MCM3AP MCM4 MCM5 MCM6 MCM7 MCM8 MCRS1 MED17 METAP1 METTL1 MIPEP
MMACHC MPG MPP2 MPV17L MRE11 MRPL15 MRPL16 MRPL17 MRPS17 MRS2 MRTO4 MSRB1 MTA2 MTARC1 MTHFSD MTUS1 MUL1 MYB MYC MYLK MYNN MYO19 MYO5C MYO6 NACC2
NADK NAIP NAPEPLD NASP NAT10 NAXD NBPF19 NCBP1 NCOA5 NDST1 NDUFAF1 NDUFAF4 NECTIN1 NEK6 NEMP1 NETO1 NETO2 NFE2L3 NFKB1 NFRKB NFYA NIP7 NIPAL1 NIPSNAP3A NLRP2
NME1 NMNAT3 NMRAL1 NOL6 NOL9 NOP16 NOP56 NOP58 NPTN NREP NRIP1 NRP1 NSUN2 NT5C2 NT5DC2 NUFIP1 NUP35 NUP85 NUP93 NWD1 OR5AS1 ORC5 ORC6 OSGEPL1 OTUD6B
PABPC5 PABPN1 PAFAH1B1 PAGR1 PANK2 PARP1 PCDH11Y PCGF3 PCNA PCYOX1L PDCD11 PDCD6 PDXP PEG3 PGAM5 PIAS2 PIGM PIGW PIH1D1 PIK3C3 PIK3R1 PIK3R3 PIP5K1C PKM PKP4
PLCB4 PLCXD2 PLEKHA6 PLK2 PMEL PMM2 PMS2 PNPLA3 POFUT1 POGLUT1 POLA1 POLD3 POLR1A POLR1B POLR1D POLR1G POLR3A POLR3B POLR3C POLR3H POM121 POTEM PPID PPIF PPIL1
PPME1 PPP1R10 PPP2R3A PPP6R3 PRKCSH PRKD1 PRKD2 PRMT5 PRMT6 PRMT9 PRPF19 PSD4 PSMD1 PSME3 PSMG1 PUDP PUS1 PUS7 PUS7L QSOX2 QTRT2 RAB19 RAB33B RANBP3L RBL1
RBM10 RBM12 RBM23 RBM4B RBM8A RCAN3 RDH10 RDH11 RDH12 RELCH REPS2 RFC2 RFWD3 RFX3 RFXAP RIC8A RIMKLA RIPK1 RLIG1 RLN1 RMDN1 RMI2 RNF138 RPGRIP1L RRP12
RRP15 RRP1B RRP36 RRP7A RRP9 RRS1 RTL6 RUVBL1 SAMD13 SAMD15 SAMHD1 SAYSD1 SBK2 SCFD2 SCO1 SELENBP1 SEMA6A SEPTIN6 SETMAR SF1 SF3B4 SFPQ SH3BP5L SH3RF1 SHQ1
SLC10A5 SLC22A10 SLC22A23 SLC22A3 SLC25A13 SLC29A3 SLC30A10 SLC35A4 SLC35B2 SLC35B4 SLC35E3 SLC37A3 SLC38A3 SLC38A9 SLC44A1 SLC4A2 SLC4A4 SLC6A8 SLC7A6 SLITRK3 SLTM SMARCAD1 SMARCE1 SMPDL3B SORBS1
SP8 SPPL2A SPRTN SPTLC3 SRPK1 SRRT SRSF6 SRSF7 SRSF8 ST7L STEAP1 STEAP2 STIP1 STK38 STOX2 STX19 STXBP5L SUFU SUGP1 SUPT16H SURF6 SUV39H2 SV2C SYT4 TANC1
TANGO6 TARS3 TCF19 TCHP TCTA TECPR2 TEX261 TEX264 TFB2M TFDP1 TGM3 THEM4 THNSL1 TICRR TIMM21 TIMM8B TIMMDC1 TLCD3A TLL1 TM2D2 TMCO4 TMEM144 TMEM165 TMEM181 TMEM184C
TMEM63C TMEM67 TMEM70 TMEM80 TMTC4 TNFRSF19 TOMM40 TOP3A TP53RK TRA2A TRA2B TRAM1L1 TRIM26 TRIM68 TRIP11 TRPS1 TRPV1 TRUB2 TSFM TSPYL1 TSR2 TTC8 TTF2 TTPAL TUBA1A
TUBA4A TUBB4A TUBB4B TUBG1 TULP4 TWNK TXLNA TYW2 U2AF2 UBAP2 UBAP2L UBE2V1 UBTF UFSP1 UGT2A3 UGT2B15 UGT2B17 USP17L1 USP37 USP40 USP45 UTP20 UTP3 VCP VHL
VMA12 VWA2 WDCP WDHD1 WDR35 WDR37 WDR4 WDR5B WDR73 WDR77 WRN WWP2 ZBED1 ZBED3 ZBED8L ZBTB43 ZC3H10 ZC3H4 ZDHHC16 ZDHHC6 ZFP41 ZFTA ZMYND8 ZNF107 ZNF124
ZNF225 ZNF268 ZNF302 ZNF347 ZNF37A ZNF480 ZNF485 ZNF493 ZNF512 ZNF512B ZNF525 ZNF544 ZNF551 ZNF552 ZNF587B ZNF629 ZNF638 ZNF66 ZNF682 ZNF736 ZNF782 ZNF81 ZWILCH ZWINT
